Dexamethasone_NCI-H1573
Homo sapiens, Harmonizome dataset Tahoe Therapeutics Tahoe 100M Perturbation Atlas

Dexamethasone perturbation in NCI-H1573 cell line (Tahoe Therapeutics)

Set type: drug perturbation
Association: gene-drug perturbation associations by differential expression of gene following drug perturbation
Measurement: gene expression by RNA-seq

Increased expression (100):
ATP1A4, CAV1, MT2A, S100P, PDE4D, TBC1D8, MAP2K1, BIRC3, IRS2, TOP1, TES, MT1X, CD109, SCNN1G, FRY, NAMPT, SIPA1L1, AHNAK, MCL1, FGD4, ZFP36L1, PACSIN2, RNF145, ESYT2, MGST1,
MLKL, SPTSSA, NEBL, TANC2, AKAP13, AKR1C1, CES1, UVRAG, FKBP5, STAT3, SLC26A2, IGF1R, MKI67, UBE2E2, ROBO1, TMTC2, SSBP2, PTPRJ, PTPN12, ARHGAP32, DNER, JAK1, MTSS1, AP1S3, CCNH,
DSPP, HELZ, SOD2, SHC1, CALD1, RPS3, HOMER2, METTL9, ANXA1, EGLN3, SGPP2, ARGLU1, AFF1, ALCAM, EFNA5, MAP4K4, ERRFI1, ATP2B4, MDM2, FARP1, B3GNT5, MCTP1, ITPKC, HIP1, UBC,
GCLC, RNF149, LHFPL2, EPAS1, CLMN, GADD45A, PTPN1, CAPRIN2, MAML3, MACF1, NPHP3, USP47, YAP1, SPTBN1, TP53BP2, SOS1, DGKH, CYRIB, SNED1, ANXA2, ETS2, SQOR, ATP2C2, ANK3, TRIM29

Decreased expression (100):
ERO1A, EGFR, ASPH, TXNRD1, NDRG1, SEMA3C, HSP90B1, PKM, PTPRM, GPRC5A, CEACAM6, LAMC2, PHLDA1, CYP24A1, IGFBP3, ITGB1, LRP1B, CEACAM5, CXCL8, STC1, GAPDH, TMSB10, AGAP1, THSD4, ACTG1,
SLTM, FNDC3B, ATP2B1, KCNMA1, LMO7, LOC112694756, RAB27B, GRAMD1B, SAMD4A, P4HB, HERC4, RNF213, GNPDA1, PATJ, GSK3B, HSPA5, CDCP1, OSMR, NGLY1, SEMA4B, IGFBP5, GRB10, MAP3K20, DSCAM, CD55,
RICTOR, ATP1B1, ABLIM1, EYA2, SRGAP1, SHANK2, EXT1, P4HA1, PDE8A, ARRDC3, VOPP1, PDLIM5, RAPGEF2, NHS, RIN2, KMT2E, NPAS2, EGR1, EIF4G3, SMAD3, RBPJ, PTMA, MAP7, BRIP1, DDX17,
PTGS2, KRT18, TRAPPC9, HMGA1, FHIP1A, SEC61G, CEMIP, NBEAL1, BIRC6, ZBTB20, MGAT5, RIMS2, PTK2, TBC1D22A, STAT1, GULP1, AHR, BMP7, MAP3K5, ADGRF1, ZMYM2, NR3C1, ARIH1, BTG1, PARP14
